# Procyclidine

Organism: Homo sapiens
Source: Enrichr library LINCS L1000 Chem Pert Consensus Sigs
Set type: genes differentially expressed after treatment with a drug or compound
Resource: https://maayanlab.cloud/sigcom-lincs/#/Download

Up-regulated or higher (246):
PRPF4, JAG1, FGR, GNG11, MAGEA3, AOC1, ANXA3, SORD, LRP4, GMPR, MNDA, SLC7A7, PER2, LY75, CDC25B, EFNB2, ABHD2, TMEM63A, SLCO1B3, SELL, ECM2, RNASE6, ARHGAP6, ITGBL1, EGFL6,
LTBP1, RGS10, PLCB1, TM7SF2, CEACAM6, MFSD12, UTP14A, CCNB1IP1, PLXDC1, KCTD12, ITGAE, EPHX1, BCHE, C5AR1, NKX3-1, PPM1H, NMU, GALNT12, CST1, ADGRG2, ZNF430, QPCT, LCP2, RIPK4, MGAM,
ZNF394, HSDL2, KLHDC2, TMEM106B, ACOT13, GALNT11, SLC12A2, LONP2, NCALD, NPL, CRELD2, PIP5K1B, TSPAN8, ACP5, PAK1IP1, SEMA4D, CSAD, EPHB2, CCNB1, CDKN3, RRP8, MLPH, NEFH, SLC67A1, TGFBI,
SLC30A5, PAPSS1, EPS8, NTRK2, RPL26L1, LEPR, BCL2A1, PRKD1, CFD, MMP12, FGL2, UCHL1, SRGN, NOX4, RXYLT1, PCCA, CDC16, TBC1D8, MAF, CD86, CFH, FKBP9, ITGA6, CEACAM1, UBE2S,
RALGAPA1, NME4, GREM1, SAMM50, SERINC5, POMZP3, OLFM4, HSD17B4, TMEM176B, BPI, ABCC4, TMC5, ZSCAN31, FZD10, PRAME, HMG20B, TIMP4, GPX2, RIN2, GGCT, GTPBP8, OSBPL3, PSMB8, LRRC17, BIRC3,
MAGEA12, CDH17, RPS6KA2, SLC3A1, TSC22D1, PIR, CTSK, TRIM16, ALDH1A2, GRN, TDP2, LEF1, LDHB, ADRB2, IFI6, MRPS33, GTF2H5, DEFA5, BPHL, IFT57, ZNF586, RAB27A, GGH, MYLIP, TIMM9,
HOXB6, RWDD1, MAP3K5, PDGFC, NFE2L3, NEBL, COL10A1, AHR, STK17A, PTGS2, TRIB2, ZNF652, DPEP1, NID2, SPARC, SERPINB6, DMBT1, CD302, DEGS1, SKAP2, NRN1, CSGALNACT1, ADD3, ABHD11, NDRG3,
CYCS, LMO2, GMDS, UBE2G2, PLBD1, SGCB, IL33, FILIP1L, GM2A, LIMS1, CTSH, MYCL, LSM6, CDK5, GSTP1, ADH5, GCAT, COA1, TOX3, HAL, TLR4, EDNRA, UPF3A, CYFIP2, PPFIBP2,
RTCA, SSX1, NAXD, PLCB4, GNAQ, DOCK9, LRRC31, CST4, MITF, TYW1, IL20RA, ARG2, ZBTB20, TFF3, TAOK3, CDC42EP3, PDZD8, PYGB, LAMA4, MAGEA6, CEACAM8, NQO2, APIP, ITGAM, SNAI2,
EPHB3, TRIOBP, COL1A2, COX7B, CEACAM5, CSTA, RAB11FIP1, UFD1, DACH1, MCUR1, SSR3, NEDD9, PLAT, SLC16A4, ITGB3BP, CYP39A1, ABCG1, PSMB9, CLDN3, HOXB7, PNMA8A

Down-regulated or lower (245):
GATA6 EFHD1 TPBG CRLF1 TTN PLK2 CEP57 PGC CLDN1 RTN4 ACTA1 DUSP3 DOK5 ST6GAL1 SERPING1 SPINK1 GULP1 RBMS1 KRT5 GAP43 AP1S1 PPL LEPROT PENK S100P
SIPA1L1 KRT19 KRT16 YWHAE STAB1 TNNC1 GSTA1 IDH2 SERPINA1 GPR88 SELENOP ZHX2 VAPA EPS8L2 IL32 PLCXD1 SCG5 BLNK TTC39A CLDN7 CA2 EGR4 HPGD GCG RAP2C
OASL KLK5 SST CRIP1 CTNND1 KRT7 DOCK4 GLUL RGS2 INSR TMEM45A ACAT1 SORBS2 NDRG4 AKR1C2 CXCL6 TMOD3 SNCA THY1 KLHL41 KNTC1 PXDN GFAP MED13 OPTN
SPRR1A AKR1B10 ANO3 CAP2 DHRS2 FCHSD2 TCL1A ETS1 SAA4 RARRES2 DEPP1 MYH2 ACTC1 PTP4A1 ALB GAL KRT15 TAF15 IFITM1 PI3 RELB ATAD2 ISG20 CAVIN3 ZNF395
SERPINA3 ABCB1 SAMD4A VAMP8 MAMLD1 PLEKHJ1 IFITM3 UNG WEE1 AKR1C3 UGT2B17 SPRR3 HEATR1 SLN LRRC42 CAMKK2 PAK1 RFTN1 MCOLN1 LPP VCAM1 SERPINB2 PSMD2 GATM PRDX1
BTG3 HPCA PDE2A GAB2 BACH2 C1S LRIG1 TOR1A KLF6 AQP8 S100A14 TF CRABP1 ARL4C TNNI2 CRYAB UBQLN2 BAALC SLIT2 HILPDA ARPP21 MICALL1 XYLT1 ADIRF YWHAH
SRSF1 EFNA1 MAN2A1 PAWR SLC35F2 SLC2A3 IFITM2 PLP1 DLST MXRA7 CHFR EDEM1 CA12 TNPO2 MS4A12 CD79B UGT2B28 RECQL FAM110B LMO4 PTPRE SPHK1 USP11 MYT1L PPP2R5E
STK26 DHCR24 ASS1 CXCL12 RTN2 MYO5C UBP1 CPB1 ATP2B1 ARPP19 CELF1 GPER1 ANPEP TGFBR2 KRT23 CXADR HAS1 SLC38A1 RBP4 ENPP2 DES ARPC3 SIRT3 GATA3 STMN2
PTGIS DCK MYL1 TNNI1 SIK3 PCLAF STC2 CCN1 NFKBIA KRT17 NR1H2 INAVA CHPT1 TNNT1 SERPINA7 TAF1D UBE3B TTR UGT2A3 UBE2G1 MKNK1 S100A8 HSPB7 KRT6B TNNC2
SPON1 RAPGEF5 UGT2B15 TNFRSF12A ACTN1 KRAS AKR1C1 ADPGK BMP2 KRT14 SIAH2 KIAA0753 ARMCX2 CHRDL1 RAD23B RYBP PHLPP2 EIF4G1 TENM3 EXT1
